Gene set: CPC005 PC3 24H-wortmannin-10.0
Species: Homo sapiens
Database: Enrichr library LINCS L1000 Chem Pert
Set type: genes differentially expressed after treatment with a drug or compound
Resource: https://clue.io/

Up-regulated or higher (149):
- AAK1 (AP2 associated kinase 1)
- ABHD2 (abhydrolase domain containing 2, acylglycerol lipase)
- ACO2 (aconitase 2)
- ADAMTS7 (ADAM metallopeptidase with thrombospondin type 1 motif 7)
- ADCYAP1 (adenylate cyclase activating polypeptide 1)
- ADSL (adenylosuccinate lyase)
- AGL (amylo-alpha-1,6-glucosidase and 4-alpha-glucanotransferase)
- AKR1C1 (aldo-keto reductase family 1 member C1)
- ALDH3A1 (aldehyde dehydrogenase 3 family member A1)
- ALDH7A1 (aldehyde dehydrogenase 7 family member A1)
- ALDH9A1 (aldehyde dehydrogenase 9 family member A1)
- ALDOA (aldolase, fructose-bisphosphate A)
- ALOX5AP (arachidonate 5-lipoxygenase activating protein)
- AMDHD2 (amidohydrolase domain containing 2)
- ANXA2P1 (annexin A2 pseudogene 1)
- ANXA2P2 (annexin A2 pseudogene 2)
- AP1S1 (adaptor related protein complex 1 subunit sigma 1)
- APEH (acylaminoacyl-peptide hydrolase)
- APOE (apolipoprotein E)
- APOF (apolipoprotein F)
- AQP1 (aquaporin 1 (Colton blood group))
- ARHGAP33 (Rho GTPase activating protein 33)
- ARHGAP35 (Rho GTPase activating protein 35)
- ARHGEF17 (Rho guanine nucleotide exchange factor 17)
- ARID1A (AT-rich interaction domain 1A)
- ASMT (acetylserotonin O-methyltransferase)
- ATF2 (activating transcription factor 2)
- ATN1 (atrophin 1)
- ATXN2L (ataxin 2 like)
- AURKB (aurora kinase B)
- BET1 (Bet1 golgi vesicular membrane trafficking protein)
- BHLHE40 (basic helix-loop-helix family member e40)
- BIN3 (bridging integrator 3)
- BLK (BLK proto-oncogene, Src family tyrosine kinase)
- CA4 (carbonic anhydrase 4)
- CALU (calumenin)
- CAPN1 (calpain 1)
- CAPN10 (calpain 10)
- CASP10 (caspase 10)
- CASP6 (caspase 6)
- CAV1 (caveolin 1)
- CAV2 (caveolin 2)
- CCDC106 (coiled-coil domain containing 106)
- CCHCR1 (coiled-coil alpha-helical rod protein 1)
- CCKBR (cholecystokinin B receptor)
- CCNA2 (cyclin A2)
- CD4 (CD4 molecule)
- CD47 (CD47 molecule)
- CD6 (CD6 molecule)
- CEBPD (CCAAT enhancer binding protein delta)
- CFH (complement factor H)
- CGREF1 (cell growth regulator with EF-hand domain 1)
- CLEC1B (C-type lectin domain family 1 member B)
- CLEC4A (C-type lectin domain family 4 member A)
- CLIP1 (CAP-Gly domain containing linker protein 1)
- CLN5 (CLN5 lysosomal BMP synthase)
- COMMD4 (COMM domain containing 4)
- CRBN (cereblon)
- CREB1 (cAMP responsive element binding protein 1)
- CRH (corticotropin releasing hormone)
- CRYZ (crystallin zeta)
- CSF2 (colony stimulating factor 2)
- DENR (density regulated re-initiation and release factor)
- DHRS12 (dehydrogenase/reductase 12)
- DHX9 (DExH-box helicase 9)
- DICER1 (dicer 1, ribonuclease III)
- DMPK (DM1 protein kinase)
- DNAH3 (dynein axonemal heavy chain 3)
- DNAH6 (dynein axonemal heavy chain 6)
- DNMT3L (DNA methyltransferase 3 like)
- DNTTIP2 (deoxynucleotidyltransferase terminal interacting protein 2)
- DPM2 (dolichyl-phosphate mannosyltransferase subunit 2, regulatory)
- DST (dystonin)
- DTNA (dystrobrevin alpha)
- DUSP22 (dual specificity phosphatase 22)
- EI24 (EI24 autophagy associated transmembrane protein)
- EIF1AX (eukaryotic translation initiation factor 1A X-linked)
- ELL (elongation factor for RNA polymerase II)
- EMC7 (ER membrane protein complex subunit 7)
- EN1 (engrailed homeobox 1)
- ENTREP3 (endosomal transmembrane epsin interactor 3)
- ETV2 (ETS variant transcription factor 2)
- FBXO11 (F-box protein 11)
- GABBR2 (gamma-aminobutyric acid type B receptor subunit 2)
- GAR1 (GAR1 ribonucleoprotein)
- GBE1 (1,4-alpha-glucan branching enzyme 1)
- GCLC (glutamate-cysteine ligase catalytic subunit)
- GJD2 (gap junction protein delta 2)
- GNAI2 (G protein subunit alpha i2)
- GOLGB1 (golgin B1)
- GRIK1 (glutamate ionotropic receptor kainate type subunit 1)
- GRM5 (glutamate metabotropic receptor 5)
- GUF1 (GTP binding elongation factor GUF1)
- HAVCR1 (hepatitis A virus cellular receptor 1)
- HCCS (holocytochrome c synthase)
- HDAC6 (histone deacetylase 6)
- HERC5 (HECT and RLD domain containing E3 ubiquitin protein ligase 5)
- HFE (homeostatic iron regulator)
- HIP1R (huntingtin interacting protein 1 related)
- HOXB8 (homeobox B8)
- HUS1 (HUS1 checkpoint clamp component)
- IGHM (immunoglobulin heavy constant mu)
- INTS3 (integrator complex subunit 3)
- IPO7 (importin 7)
- ITGB3 (integrin subunit beta 3)
- JAG2 (jagged canonical Notch ligand 2)
- JPT2 (Jupiter microtubule associated homolog 2)
- LEPR (leptin receptor)
- LINC00472 (long independently transcribed non-coding RNA 472)
- LRPAP1 (LDL receptor related protein associated protein 1)
- LSM14A (LSM14A mRNA processing body assembly factor)
- MARS1 (methionyl-tRNA synthetase 1)
- MFNG (MFNG O-fucosylpeptide 3-beta-N-acetylglucosaminyltransferase)
- MISP (mitotic spindle positioning)
- MTCL1 (microtubule crosslinking factor 1)
- NNT (nicotinamide nucleotide transhydrogenase)
- NPAS2 (neuronal PAS domain protein 2)
- NPR2 (natriuretic peptide receptor 2)
- NR2F6 (nuclear receptor subfamily 2 group F member 6)
- NVL (nuclear VCP like)
- PAGR1 (PAXIP1 associated glutamate rich protein 1)
- PGGHG (protein-glucosylgalactosylhydroxylysine glucosidase)
- PHKB (phosphorylase kinase regulatory subunit beta)
- PKP3 (plakophilin 3)
- PLK1 (polo like kinase 1)
- PMPCA (peptidase, mitochondrial processing subunit alpha)
- PNLIPRP2 (pancreatic lipase related protein 2 (gene/pseudogene))
- PNP (purine nucleoside phosphorylase)
- POP4 (POP4 ribonuclease P/MRP subunit)
- PPFIBP1 (PPFIB scaffold protein 1)
- PPY2P (pancreatic polypeptide 2, pseudogene)
- PTPRF (protein tyrosine phosphatase receptor type F)
- RAD50 (RAD50 double strand break repair protein)
- RARB (retinoic acid receptor beta)
- RECK (reversion inducing cysteine rich protein with kazal motifs)
- RELB (RELB proto-oncogene, NF-kB subunit)
- RFC5 (replication factor C subunit 5)
- RSU1 (Ras suppressor protein 1)
- S100A13 (S100 calcium binding protein A13)
- SHC1 (SHC adaptor protein 1)
- SLC27A3 (solute carrier family 27 member 3)
- SMAD3 (SMAD family member 3)
- SMARCA4 (SWI/SNF related BAF chromatin remodeling complex subunit ATPase 4)
- SPAG7 (sperm associated antigen 7)
- ST3GAL6 (ST3 beta-galactoside alpha-2,3-sialyltransferase 6)
- STAMBP (STAM binding protein)
- TAF1A (TATA-box binding protein associated factor, RNA polymerase I subunit A)
- TP53 (tumor protein p53)
- WASHC3 (WASH complex subunit 3)

Down-regulated or lower (186):
ALOX12B, DBN1, GPLD1, COL4A6, BBS4, CADM4, CDH18, GPX7, CTDP1, GNAI1, ALAD, TGFBR2, ARHGEF40, ACTB, COX6A1, AMZ2, CD86, GUCY1A2, CPNE6, ARFIP1, EML3, CYP2D6, NIPSNAP2, DYRK1B, CNOT4,
ERAL1, DEGS1, CDC42EP3, CIZ1, CAMK2G, H2AC6, LAGE3, GK, RRP12, FUBP1, CDKL5, ADRB2, ANKRD12, ARSB, CDC16, NGRN, NPAS1, CLDN9, GTPBP4, CLIC3, COL5A1, ASB1, CDK2, CES3, CDKL3,
PTPRC, GTSE1, H2AC8, CDC123, NCK2, MICALL1, CENPA, AMD1, CETP, TIMM17B, GMIP, FGFR2, CASK, ANKRA2, HROB, CR2, TMEM242, OXCT1, CIAO3, GUCA2B, ATP5MJ, KIFBP, GTF2A1, CDC14A, APC2,
DEPDC5, CCND2, CACNG1, PAICS, USP7, DGKA, EGFR, CCL18, ANKHD1, HGFAC, CLTA, FRAT1, CCPG1, NENF, TIMELESS, TRAM2, ASF1A, ERI2, EIF3H, MYL9, C22orf31, TFDP1, CD47, BACH1, DPY19L2P2,
DUSP3, FGF18, ASNS, PSME2, ARL1, ADAM5, APAF1, RNMT, CFAP68, ANXA3, H2BC5, EIF4EBP1, ALOX12, EPS8L2, FRAT2, CUL4B, RPN1, GDF2, AMH, AP1M2, DAXX, ACTR5, H2AC4, FLJ11292, CALR,
COA1, WASF3, TENT4A, GFI1B, BCL6, ADCY1, H2AZ2, DDX6, ARMC8, ADRA1A, CCNF, EPHA4, CDC6, DLK2, PWP1, GRAMD4, PRUNE1, COASY, CYP1A1, GABRG2, HMGCS1, ITIH4, HAL, LSR, FOLH1,
CHRNA4, GNB3, APC, ZC2HC1C, ADGRA2, GART, DNPH1, COX5B, FERMT2, ANXA5, ATP5F1C, ANKLE2, DCAKD, GNAS, APPBP2, RRS1, C19orf53, UBE3B, STAT5B, IKBKE, RIGI, CTTN, GMPR2, APP, SACK1E,
DDX28, CNIH1, CENPC, FXYD3, JMJD6, BUB1, EED, GRN, RBM15B, GABPB1, HFE
